# SA-419010

Organism: Homo sapiens
Source: Harmonizome dataset LINCS L1000 CMAP Chemical Perturbation Consensus Signatures
Set type: small molecule perturbation
Association: gene-small molecule associations by differential expression of gene following small molecule perturbation
Measurement: gene expression by L1000 assay

Decreased expression (1):
- RPS4Y1 (ribosomal protein S4 Y-linked 1)
